Organism: Homo sapiens
Source: Enrichr library Sciplex Drug Perturbation Signatures 2025
Set type: genes differentially expressed after treatment with a drug or compound
Resource: https://jaspar.elixir.no/

Up-regulated or higher (497):
SHTN1, BAIAP2L1, MLLT3, FN1, UBE2G2, UTP20, TIAM1, CORO2A, HUWE1, SCN8A, ARFGEF3, ABHD2, DSCAM, PACS1, RAD23B, CHN1, CA4, SNX29, PPM1E, PIR, PARP4, SEMA4B, NUP58, SFTPA2, MFGE8,
PSMD2, RBM47, NRDC, PDLIM7, AHNAK, CLTC, SHANK2, TUBA1C, DOCK5, IFI6, ZCCHC7, RDX, CDYL, TIMP2, HSD17B4, SIPA1L3, PXDN, MAST4, EXOC4, DNM1, USP8, ARID5B, CPA6, DNMT3A, COX5A,
ASAP1, KRT80, TSPAN12, RHOA, ZMYM2, ADGRV1, NOTCH2, PTMS, SEMA3B, DMXL2, PKM, TP63, RAP1GAP2, SUPT3H, COL4A5, VCL, STK39, IDH2, PRKCH, WWTR1, RUSC2, CCND1, ECHDC2, FHIT, INVS,
RAB5A, MTSS1, TRIM56, COL5A1, GPR39, TNFAIP8, TMEM64, EIF2AK2, NEBL, NOTCH3, LRP1B, MED13L, MYO9A, DAAM1, LMNB2, PSMD6, UVRAG, PPL, BMPR2, FLNA, INPP4B, MED12L, PFKP, FOXP1, CACNG4,
EMP2, TUT7, ITGA2, SULT1A1, IRS1, CHD3, VPS13A, NHS, MBOAT2, LAD1, ITGB1, CMYA5, THRB, TSC22D2, FUCA2, RNFT1, ERBB4, CCDC7, TMEM54, SLC27A4, CCDC83, GSE1, RASGRP1, CD44, DSPP,
LOC112694756, RPL18, SLC39A6, TUG1, TGFB1, KRIT1, AP3B1, SLC38A2, POTEF, SGCG, SKIL, COXFA4, HACD3, ACSF2, FKBP1A, CCT3, JAZF1, ABCC3, SAMHD1, BMERB1, NCKAP5, DCLK1, BTBD9, PARP14, BCAS1,
MAP7, HSH2D, FYCO1, NAV1, SCMH1, ENTREP1, MBD5, PSMB7, COBLL1, MRC2, MGA, ANKIB1, NAV2, RNF213, FOCAD, TPM4, TAX1BP1, GPR157, PNKD, NBPF19, SRMS, CSRP1, KIAA0513, HIF1A, THADA,
FMNL2, PDXK, SCPEP1, LAPTM4A, DNAH14, PCSK1N, KLHL5, TRAF3IP2, ANXA2, LDLRAD3, CSDE1, ULK1, CCDC125, SERPINA3, TANC2, THOC7, AK1, RASSF3, SH3BGRL3, MARCHF6, PAWR, METAP2, ANK3, PHF21A, MAN2B1,
ITPKC, SSR1, EEF1A2, TMEM178B, UBL4A, NEDD4L, ABLIM1, SMYD2, CRACD, RPL7L1, C1QTNF6, GATA3, SLC16A7, TPD52, SH3D19, GPX3, PSMD12, CGN, AIG1, IFI27, EIF4G3, SLC35D4, PGCKA1, MYO1B, YWHAZ,
ANXA6, ACTG1, EGFL7, ZBTB46, ADAR, CTSD, GALNT6, KYNU, CAPZA1, GNGT1, ZNF710, LRRC58, NRCAM, CDH15, MAP1B, MARCKS, ATP1A4, PSMA7, MLXIP, AREG, SLC7A2, RAB31, HECW2, JUND, RMND5B,
RASEF, MECOM, DST, GTF2IRD1, GLRA3, FERMT2, BBS9, PALLD, TNFRSF11B, BCAS3, PHGDH, GDPD1, RTN3, GNAI2, ARL15, ZMYND8, ATP2B4, YWHAB, PUM1, H3-3B, UTRN, ITPRID2, CROT, HIVEP3, XIAP,
MGLL, OST4, ARPC2, HDAC8, GREB1, SPTLC2, ADGRG6, UBE2E2, FER, RPLP2, RTN4, DSTN, GIPC1, B4GALT1, VOPP1, BMP7, GLO1, TUBA1A, SMAD3, KDELR1, RNF223, LRP10, CENATAC, LOC102724023, GAB2,
SLC25A24, CADPS2, RPH3AL, FLVCR2, SPATA17, KRT10, RPS20, ILRUN, HTR1E, TGFB2, AGPAT3, MORF4L2, KTN1, PITRM1, XYLT1, PLPP3, N4BP3, OAZ1, EPCAM, SMIM14, IDS, HELZ, NECAB1, KDM5A, NSMCE2,
DIAPH2, TRIM14, AOPEP, PATJ, TMOD3, PRLR, FAM13B, KCNMA1, HLA-A, MAP3K1, SLC9A7, PTPRK, UBE2E1, HM13, PCDHB16, BBX, PROS1, CYP24A1, EEIG2, ZFR, HSPB1, RBM6, PPP2R2C, LGALS3BP, TENM3,
MAPT, ABCA12, LMNA, PRRT3, TXNRD1, SP100, FZD6, DYNLL2, ATRNL1, NT5E, RAB29, SPTSSB, NUMB, ZNF217, IGF1R, SAMD4A, SKAP2, FOXN3, GPHN, BACE2, PYGL, ERC2, GRAMD1A, MACO1, CALM1,
CST3, CERCAM, EML3, BLVRB, QPRT, RPL6, SYNCRIP, BABAM2, KLF7, LIMA1, MACC1, WDR41, VEZT, MRRF, RNF168, GDE1, PCNX2, HSP90B1, VAV3, TANK, THBS1, RIMS2, S100A10, DHCR24, DNMBP,
IGFBP5, ORAI2, RABAC1, CCDC85C, ERRFI1, MEGF8, PRDX4, USP3, NOVA1, AKAP13, PAPSS2, DNM3, RNF13, CAPNS1, IGSF1, ZFP36L1, RPS8, EMCN, CAPN8, MYH9, ZFP36L2, TMEM9, KIAA1217, STC2, KANK1,
STAT1, SH2D4A, HLA-B, HMCN1, MDK, CAP1, CKAP4, EXTL3, TRAM1, GLIS3, TMCC1, SLC25A12, CAMK1D, CLU, HIP1, MRTFA, ATP2C1, USP32, RNF24, FRAS1, KSR1, TRERF1, RORA, RPSA, SCD,
BRWD1, LTBP4, PHTF1, SEMA3C, ARL6IP5, OSBPL9, KMT2C, KIAA0586, ST3GAL1, SAMD12, UBR5, CDYL2, RPS18, PGR, TOM1L2, EYA2, LPP, VMP1, SLC6A14, FGF12, SOBP, MYH14, POFUT1, RREB1, PLD3,
FARSB, ACSS3, MUC16, CD2AP, PRXL2A, DTD1, MYADM, PTGR1, SYT12, SSH2, NOCT, CRYBG1, UBL3, SUCO, MGST1, GPRC5A, UBR4, SIDT1, LRCH1, ABL2, ZNF516, FUT8

Down-regulated or lower (498):
RPL8 MAP3K3 CALCR ATOSA CYB561 SCUBE2 VGLL4 PPP4R3A GULP1 STYXL1 FLNB BCL2 SPIDR TMEM120B NOS1AP ATRX LLGL2 BMPR1A NXNL2 PIEZO1 RC3H1 PI4KB EIF3E TPT1 BLTP2
COX8A SNRNP200 DIDO1 WDR33 TRAPPC9 CORO1B RARA SFXN2 SULF2 MPHOSPH9 RPS2 INTS2 ANLN PCLO PREX1 PRKRIP1 NPAS3 MRPS25 PDS5A DIP2B TMPRSS4 ELOF1 ZDHHC20 BPTF RPL35A
TNRC18 DHX32 ABHD12 TBC1D9B DCAF10 FASN PBRM1 RPL32 UBE2G1 MAPK6 SNRPB MCM9 TOP1 TMEM150C MCM4 UBN1 PITPNC1 TAPBP LPCAT1 PPM1G FAM193A SRRM2 LRBA MKI67 PKN2
RPS23 RPL30 STK24 SAPCD2 GREB1L BRI3BP FAM168B PTK2 AKAP11 ASPM PRKCA CENPP CTPS2 ZNF106 FANCA SLC12A2 HEATR5B BSG TACC1 ACER2 NIPBL ZFC3H1 TBC1D9 CDK19 DDHD1
ASH1L NCOA2 SMCHD1 PRKCZ PRPF6 EXOC6B SLC35E2B ZNF652 PLCG1 ZFP64 GAPVD1 HEATR6 SCAMP2 LMBR1 FAU USF3 TPI1 DNAJC5 HNRNPF ADIPOR2 CHLSN ATF7IP2 PTGES3 HECTD4 ADCY1
SYNE2 ALCAM SETD5 GGA2 NR3C1 ZHX2 EIF1 UGDH TMEM184A PLEKHA5 LRCH3 PTCD3 DCAF7 DHTKD1 ITPR2 ATXN1 CAB39 AMFR PRPF3 SDK1 TOP2A DGKH GSPT1 AP1G1 TUBGCP2
ATAD2B PLCB1 CCNI RPS19 ABL1 FREM2 ARID4A PRR11 APRT WWOX GTF3C2 DEPTOR H2AC6 ATP8B1 MACF1 CEP95 RPRD2 FBXL17 TAOK3 RBM39 PCYOX1 ESR1 XPO4 PPP2R3C MALRD1
SLC38A1 PPP3CA TUBB4B NCOR1 RET KIF18B ERGIC3 CLSTN2 VPS13B DENR MECP2 TP53 CDC42BPB CELSR1 MIS18BP1 EAPP GTF2I SIK3 ENO1 TMEM192 GOLGB1 PRC1 CEMIP2 NMD3 AGAP1
KIF13A HNRNPH1 BRIP1 EIF4B EPHA6 TET2 PHC3 TRIM24 SPG7 TOGARAM1 CNOT4 ETFA UBA2 CPLANE1 PPP1R13B RPL23A SKA2 DDX6 CTCF IMMP2L YAP1 H1-10 PRRC2C TNKS2 ACBD3
PPDPF NUP160 HSP90AA1 RYBP ZBTB35 TTF2 MBTD1 SLC25A29 LIN54 NCOR2 AGR2 CADM1 SLC1A5 SERF2 TRPS1 HS3ST3A1 SMARCC1 THSD4 NCOA6 ZXDC SQLE EIF4G1 RABGAP1 ARID1A TASOR2
ATP6AP1 FZR1 SIN3A TRPM7 TMTC2 EIF3B FRMD5 G3BP1 CDK13 IGFBP4 AKAP10 TOR1AIP1 SACK1B RAD51C ATAD2 MYO5C RPL4 TPX2 BRCA2 PRKCE LEO1 PUM2 CCDC170 NHSL1 PARD6B
NFAT5 GPR137C MED13 MCCC2 ANKRD11 NT5C3A ZBTB1 SLC35F5 SYTL2 SLC25A1 DNM2 GNA14 PPIA SEC31A LDLR CDT1 KDM2B RMND1 KDM2A RNF4 STARD10 RNF115 XPO1 KIF21A PLXDC2
ZNF512B NFATC2IP PPP2R5E POLR3C SPAG9 UBTD2 VKORC1L1 ERBB3 TAF3 APPBP2 ARHGAP35 BAZ1A KPNA1 MACROD2 SMYD3 PSPC1 UBE2H AVL9 RPS5 NCOA3 CLASP2 XRCC6 ATXN2 SIPA1L1 PDE8A
IDI1 CRK SLF2 STK38 EEF1D EVL NCAM2 LCORL BDP1 MYO1E ANKRD17 TTC3 CENPF ATXN3 TUBD1 CREBBP BRD4 RPL27A WWP2 MBTPS1 PAN3 LCOR RHOBTB3 VPS13D DYNC2I2
NRG3 SOS2 NPLOC4 FRYL ADAMTS19 SCYL1 AARS1 DNAJB6 CANX DDX56 DCDC2 PCDH7 TUFM STMN1 EXT1 CIP2A PPM1L ERBIN MSI2 RB1CC1 RPS11 GNAS SPOP VPS72 MDM4
NRIP1 TRIM28 DNAJC1 CCDC137 CELF1 RAB22A CUX1 UBE2R2 GAPDH RPL3 RGS6 SORT1 MAP2K1 XBP1 PARD3 GRHL2 PLXNA4 CSNK1A1 UTP18 DLGAP5 RPS21 CELSR2 SNX4 P4HB KNL1
DUSP16 BTBD7 RPS29 WDR59 CTNND2 RPS25 PPP1R12A MAP4K5 PLEC PDS5B MTHFD1L ARF1 TET3 R3HDM2 HOOK2 NHP2 GPC6 JMJD1C POLA1 PDE7A TCF25 HNRNPC STAT3 TM7SF2 KAT6B
MAP4K3 UACA CSE1L HMGB1 VTI1A LMNB1 PPM1D NPDC1 GRB2 PCNT NDUFAF6 TMEM44 CBX5 RAB11FIP3 LARGE1 DIP2A NUCKS1 KRT18 ADI1 MYBL1 N4BP2L2 PLEKHA7 CTBP2 LRIG1 MLPH
SETD1B GFRA1 PTPRG RPS6KB1 DENND4A CYBA SMARCA4 OPA3 PELP1 ELAPOR1 YY1 MROH1 ARID4B ADCY9 PTPN1 ARHGAP24 ZFHX3 ATP9A RABEP1 CD63 RNF216 CHD7 CAMKMT PBX3 NOP58
DDB2 EIF3A NQO1 RCOR1 GIGYF2 PRCC NECTIN2 QKI FGF13 ZRANB3 PRPF40A GLE1 TUBA1B FNBP1 ARID2 FKBP5 PIK3CB LMX1B GCH1 FOXO3 TBC1D5 NSD2 TAF7

Gene list: MCF7 TUBASTATIN A HCL 10UM 24H
